Organism: Homo sapiens
Source: Harmonizome dataset Tahoe Therapeutics Tahoe 100M Perturbation Atlas
Set type: drug perturbation
Association: gene-drug perturbation associations by differential expression of gene following drug perturbation
Measurement: gene expression by RNA-seq

Increased expression (100):
KRT17, EIF1, HLA-A, RPL4, EZR, PTMA, LAMB3, LOC102724023, RPS3, EFNA5, MUC4, C3, PRRC2C, RBM39, EGR1, PLAT, RPS12, RPS2, MT2A, RPL37A, ERRFI1, B4GALT5, SOX4, AKAP12, TMSB4X,
HLA-B, RBM25, KRT19, RPS6, RPS18, RPL18, OSMR, RPL37, SET, PARP4, RPS8, RACK1, WWC1, RPL26, HSP90AB1, WFDC2, GOLGA4, B2M, IL1RAP, EIF4H, MKI67, RPS27A, RPL12, NECTIN2, RPL17-C18orf32,
DSPP, PHLDB2, C6orf132, EIF3A, BCL2L1, IFITM1, SACK1A, TAF1D, SPIDR, CALM2, HNRNPDL, AREG, PLAUR, RB1CC1, TMF1, EIF2S2, PNN, RPL35A, LATS2, RPL5, BOD1L1, RPL13A, RPS14, AKAP9, SEC22A,
SENP5, RIMKLB, SRSF11, TGM2, YBX3, TMSB10, PPP1R15A, ATF4, NACA, EIF5B, MYO1E, KIF13B, PRRC2B, TPR, EIF4G1, CTNND1, NAP1L1, RPS17, RPL9, EEF2, LUC7L3, STC2, KLF5, HGS, RPL34

Decreased expression (100):
- GAPDH (glyceraldehyde-3-phosphate dehydrogenase)
- HMGA1 (high mobility group AT-hook 1)
- FUT8 (fucosyltransferase 8)
- NDRG1 (N-myc downstream regulated 1)
- POTEF (POTE ankyrin domain family member F)
- FNDC3B (fibronectin type III domain containing 3B)
- CD44 (CD44 molecule (IN blood group))
- ANXA2 (annexin A2)
- FN1 (fibronectin 1)
- UBE2H (ubiquitin conjugating enzyme E2 H)
- LDHA (lactate dehydrogenase A)
- GPRC5A (G protein-coupled receptor class C group 5 member A)
- PABPC1 (poly(A) binding protein cytoplasmic 1)
- CANX (calnexin)
- AHNAK (AHNAK nucleoprotein)
- TSC22D2 (TSC22 domain family member 2)
- RICTOR (RPTOR independent companion of MTOR complex 2)
- TBL1XR1 (TBL1X/Y related 1)
- ITGA2 (integrin subunit alpha 2)
- EMP1 (epithelial membrane protein 1)
- INTS6 (integrator complex subunit 6)
- PDE8A (phosphodiesterase 8A)
- NAV2 (neuron navigator 2)
- CD47 (CD47 molecule)
- DSG2 (desmoglein 2)
- CDCP1 (CUB domain containing protein 1)
- YWHAZ (tyrosine 3-monooxygenase/tryptophan 5-monooxygenase activation protein zeta)
- TXNIP (thioredoxin interacting protein)
- TAOK1 (TAO kinase 1)
- FAM3C (FAM3 metabolism regulating signaling molecule C)
- PDIA3 (protein disulfide isomerase family A member 3)
- FOSL1 (FOS like 1, AP-1 transcription factor subunit)
- PLAU (plasminogen activator, urokinase)
- MBNL1 (muscleblind like splicing regulator 1)
- MAML2 (mastermind like transcriptional coactivator 2)
- F3 (coagulation factor III, tissue factor)
- MAP4K4 (mitogen-activated protein kinase kinase kinase kinase 4)
- RLF (RLF zinc finger)
- ARHGEF3 (Rho guanine nucleotide exchange factor 3)
- EIF4G2 (eukaryotic translation initiation factor 4 gamma 2)
- TMEM123 (transmembrane protein 123)
- HERC4 (HECT and RLD domain containing E3 ubiquitin protein ligase 4)
- UBA6 (ubiquitin like modifier activating enzyme 6)
- HSPA5 (heat shock protein family A (Hsp70) member 5)
- ITGB1 (integrin subunit beta 1)
- LPP (LIM domain containing preferred translocation partner in lipoma)
- DDX60 (DExD/H-box helicase 60)
- ATP11B (ATPase phospholipid transporting 11B (putative))
- TRIO (trio Rho guanine nucleotide exchange factor)
- PCBP2 (poly(rC) binding protein 2)
- P4HB (prolyl 4-hydroxylase subunit beta)
- MBOAT2 (membrane bound glycerophospholipid O-acyltransferase 2)
- ANKRD10 (ankyrin repeat domain 10)
- INPP4B (inositol polyphosphate-4-phosphatase type II B)
- LAMC2 (laminin subunit gamma 2)
- SYT14 (synaptotagmin 14)
- PICALM (phosphatidylinositol binding clathrin assembly protein)
- PTPN14 (protein tyrosine phosphatase non-receptor type 14)
- TM4SF1 (transmembrane 4 L six family member 1)
- RYBP (RING1 and YY1 binding protein)
- IGF2BP2 (insulin like growth factor 2 mRNA binding protein 2)
- TAPBP (TAP binding protein)
- P4HA1 (prolyl 4-hydroxylase subunit alpha 1)
- PARD3 (par-3 family cell polarity regulator)
- ZBTB20 (zinc finger and BTB domain containing 20)
- SVIL (supervillin)
- ARHGEF28 (Rho guanine nucleotide exchange factor 28)
- SLMAP (sarcolemma associated protein)
- SLC12A2 (solute carrier family 12 member 2)
- SRSF3 (serine and arginine rich splicing factor 3)
- ECT2 (epithelial cell transforming 2)
- RPS15 (ribosomal protein S15)
- NUFIP2 (nuclear FMR1 interacting protein 2)
- RNF19A (ring finger protein 19A, RBR E3 ubiquitin protein ligase)
- CTNNB1 (catenin beta 1)
- RUNX1 (RUNX family transcription factor 1)
- RAB11FIP1 (RAB11 family interacting protein 1)
- ITGA6 (integrin subunit alpha 6)
- SETD5 (SET domain containing 5)
- SPATS2L (spermatogenesis associated serine rich 2 like)
- CLIC4 (CLIC family member 4)
- ASPH (aspartate beta-hydroxylase)
- BBX (BBX high mobility group box domain containing)
- ITCH (itchy E3 ubiquitin protein ligase)
- TPM4 (tropomyosin 4)
- ERO1A (endoplasmic reticulum oxidoreductase 1 alpha)
- TNFRSF21 (TNF receptor superfamily member 21)
- PPDPF (pancreatic progenitor cell differentiation and proliferation factor)
- CLIP4 (CAP-Gly domain containing linker protein family member 4)
- RPL21 (ribosomal protein L21)
- ZDHHC20 (zDHHC palmitoyltransferase 20)
- MBNL2 (muscleblind like splicing regulator 2)
- YAP1 (Yes1 associated transcriptional regulator)
- TEAD1 (TEA domain transcription factor 1)
- TFG (trafficking from ER to golgi regulator)
- KMT2E (lysine methyltransferase 2E (inactive))
- ARHGAP5 (Rho GTPase activating protein 5)
- COPB2 (coat protein complex I subunit beta 2)
- SEMA3A (semaphorin 3A)
- PTGES3 (prostaglandin E synthase 3)

Gene list: Nafamostat (mesylate)_Panc 03.27
Nafamostat (mesylate) perturbation in Panc 03.27 cell line (Tahoe Therapeutics)
